Gene set: ITPR3 knockdown 96h HT29
Species: Homo sapiens
Database: Enrichr library L1000 Kinase and GPCR Perturbations
Set type: genes differentially expressed after knockdown, knockout, mutation or overexpression of the named gene
Resource: https://clue.io/

Up-regulated or higher (300):
AANAT ABAT ABCC5 ACOX2 ACTR1B ACVR1 ADAM20 ADAMTS2 ADGRE5 AGL AKIRIN1 ALDH1L1 ANGEL1 ANKRD26 ANXA9 AOAH APBA1 ARAF ARHGAP24 ARHGAP44 ARID4A ASS1 ATF7 ATG10 ATMIN
ATP12A ATP6V0E1 ATP6V1G2 BAG6 BAZ2B BEST2 BICDL1 BICRAL BIN3-IT1 BRF1 BTN2A2 BZW2 C14ORF56 C22orf46P C3AR1 C3orf18 C6orf47 CAB39L CBR3 CCDC7 CCNH CCPG1 CD209 CDKL2 CDX1
CEACAM5 CEP162 CEP41 CGREF1 CHCHD7 CHMP6 CIRSR CLCN2 CLEC1A CLIC1 CLN8 CLXN CNDP2 CNTLN COL11A2 COL16A1 COLQ CORO1B CPLANE1 CRHR1 CXCR6 DAD1 DDO DDX28 DGKQ
DHDDS DHX8 DLX4 DMAC2L DNAJC16 DNMT3L DRD4 DRICH1 EBNA1BP2 EDN2 EFR3B EIF1 EIF2AK1 EIF3H EIF3M EIF4EBP1 ELK1 ELP6 ENO3 ENPP4 ESR2 FBRS FIP1L1 FMO2 FRMD1
FRMD8 FSTL4 FUT5 FXN GATB GFOD3P GMPR2 GNG10 GNG13 GNL2 GOLGB1 GPER1 GPR27 GRAMD1C GREB1L GRIN1 GZMM HCG26 HCP5 HEMK2 HERC3 HLA-DRB6 HLF HOXA10 HOXC5
HRH2 HS6ST1 HTRA1 IBSP IFI44 IFT122 IL21 INSIG2 IPPK JRK KCNC3 KCNE1 KCNIP1 KCNJ9 KCTD17 KLF17P1 KLHL22 KLHL28 KRR1 KRT37 LAMTOR5 LRRN2 LSM6 MAD2L1BP MAGT1
MAP1LC3C MAP2K5 MAPK11 MCAT MCHR1 MED27 MKKS MLL4 MLN MMP14 MRGBP MRS2 MTFR1 MYH14 MYH7B MYRIP NCAM2 NDE1 NELFCD NEU2 NFIB NPIPB3 NPY1R NRIP2 NTRK3
NXPE4 P2RY4 PAPPA2 PARL PAX8 PCDH1 PCDHGA9 PDE1B PDE6D PDE7B PDGFA PDGFB PDHX PECAM1 PES1 PHAF1 PHF20L1 PIGK PIGQ PILRB PKLR PLD2 PNMT PNPLA3 PPARD
PPCS PPFIA2 PRKAG2 PRKCE PRKCH PROP1 PSMB10 PSMB9 PSPN PTGDS PTGES2 PTPN9 PTPRS PTPRU QSER1 RALGDS RALGPS1 RASSF7 RBCK1 RBM4B RBPJL RFC5 RGR RHO RHOBTB1
RIC8B RIPOR2 RNF208 RNGTT RPAP3 RPL14 RPS2 SCNN1D SDHD SECTM1 SEMA4G SEMA7A SERPINB13 SIK3 SIKE1 SIRT3 SLC17A9 SLC2A9 SLC48A1 SLC4A5 SLC6A7 SLCO1C1 SMARCD3 SMYD2 SNAP23
SNRNP200 SP110 SRP19 SSH3 SSTR4 SSX3 STAM2 STAMBP SUCLG1 SULT1B1 SYT12 SZT2 TAOK2 TBC1D1 TBC1D29P TBX10 TESK2 TIMM22 TLL2 TMEM214 TNR TRAF3IP3 TRMT1 TRPC2 TRPM6
TRPV6 TSPAN9 TTLL5 TUBGCP2 UBASH3A UBOX5 ULBP1 ULK4 UPF1 USP6 VPS45 WASHC3 WASHC4 WDR70 WNT6 WWP2 YIPF3 ZCCHC14 ZKSCAN4 ZNF280D ZNF286A ZNF446 ZNF571 ZNF778 ZSCAN32

Down-regulated or lower (300):
AAK1, AASS, ABCB4, ABCC8, ABHD14A, ACIN1, ACOXL, ADCYAP1, ADD2, ADRB3, AGK, AHCYL1, ALG12, ANKRD2, ANKRD53, ANP32A, ANP32E, AP4E1, APBB3, APH1A, APOBEC3C, ARF6, ARHGAP11A, ARID3B, ARK2N,
ART4, ASH1L, ATP2C1, ATP7A, ATR, BAGE, BANF1, BCKDHA, BFSP1, BMP8B, BRCA2, BTC, BUD31, CABP1, CADM3, CADPS, CALML5, CAPN9, CAV3, CCAR2, CD7, CDC16, CDC25A, CDK4, CDX4,
CENPI, CENPM, CEP104, CHIA, CINP, CLN6, CLTC, CMC4, COA7, CRCP, CRLF3, CRYBB2, CSF3, CSNK2A1, CSRP1, CSTF2, CTTN, CYB5R1, DAZAP1, DENND4B, DGKE, DHRS7, DMC1, DNA2, DNAI7,
DNAJB2, DONSON, DPYSL2, DZANK1, EBAG9, EEA1, EEF1A1, EFCC1, EIF1AX, EIF4G1, EIF5A2, EN2, ERBB2, ERCC6L, ESF1, ETV2, ETV3, EXOC6B, FAM3C, FAXDC2, FDPS, FOXB1, FOXL2, FOXN1, GABARAPL3,
GATA2, GDI1, GJB3, GLRA1, GMPS, GNA13, GPR132, GPR25, GPR31, GRIP1, GRM8, GSC2, GSK3A, GTF2A2, GYPE, H1-2, H2BC13, H2BC3, H4C13, H4C5, HBD, HES2, HEXA-AS1, HNRNPA0, HNRNPD,
HNRNPDL, HNRNPK, HNRNPU, HOXD12, HSD17B14, HSPA8, IFNA2, IFNGR2, IGF2R, IGHG1, IGHM, IGL, IL10, IL10RB, IL21R, IL36G, IRF1, JMJD6, KCTD2, KIAA0087, KIF23, LARP4B, LFNG, LGALS14, LILRP2,
LIMK1, LMCD1, LMNB1, LOC100130354, LOC257152, LRIT1, LRRC37A4P, LRRC40, LSM12, LSS, LZTR1, MAGIX, MAP2K2, MAPKAPK5, MC4R, MCUB, MCUR1, MECP2, MED31, METTL18, MIIP, MIP, MIR622, MRM1, MRPS34,
MSC, MTHFD2L, MTMR3, MYH15, MZB1, NCBP1, NCK2, NECAP1, NEUROG2, NFKB1, NKX6-1, NMRK2, NMUR1, NOL10, NPHP1, NPTXR, NPY6RP, NRXN1, NSDHL, NSG2, OR7A10, OR7E19P, OTUD7B, OVGP1, P2RY1,
P4HB, PADI4, PAX3, PAX7, PCDHA2, PCDHA5, PCDHB3, PCDHGA3, PDCD1, PHF2, PPARA, PPP2R5D, PPP6C, PRDM1, PRDM11, PRSS53, PTP4A2, QPCT, RARS2, RB1, RBM4, RBMY2FP, RDH8, RECK, RGS14,
RHBDD3, RIBC2, RIMS3, RNF216, RPL27, RPL36, RPLP0, RPS18, RPS19, RPS20, RPS23, RRP1, RUNX1T1, RXFP3, SBSPON, SCAF11, SCIN, SCNN1B, SCRT1, SEC23B, SEL1L, SENP5, SERINC3, SFPQ, SLC17A5,
SLC25A42, SLC6A15, SMIM7, SMPDL3B, SNTG2, SNX29P2, SORL1, SOX1, SP3P, SPOUT1, SRSF2, STAG2, STK25, SYP, TADA2A, TAGLN2, TBC1D22B, TCEA1, TCEAL4, TCP11, TDRD1, TEF, TGFB1I1, TGM1, TIMM9,
TMCO1, TMEM115, TMEM164, TNFRSF10D, TNNC1, TOP1, TRAF3, TRMT61A, TRPM2, TTF2, TUBGCP3, TUBGCP5, UBE3C, UNC93A, URB2, UTP18, WASF1, XYLB, YWHAB, ZMYM4, ZMYM5, ZNF202, ZNF207, ZNF355P, ZNF770
